Organism: Homo sapiens
Source: Enrichr library LINCS L1000 Chem Pert
Set type: genes differentially expressed after treatment with a drug or compound
Resource: https://clue.io/

Up-regulated or higher (27):
ANGEL2, APBA1, ARIH1, ATP6V0C, BMP10, CLDN15, COPZ2, CUL4B, CYP51A1, DMWD, EDA2R, EPOR, ERG, FAM53B, ITCH, MAB21L1, NOLC1, NR3C1, NRP2, NRXN2, NUP188, PAX8, RGS5, SLC14A2, TAOK2,
TERF1, TFCP2

Down-regulated or lower (31):
ANXA2P1 CES3 DHX9 ARRB2 CDT1 CHIC2 NRIP1 DENR ARMH3 ARHGAP25 B4GALT3 MYL9 KEAP1 CGREF1 CCDC15 AMACR BLK ACSBG1 CLIC4 ACTB AFF1 ATXN7L1 TCERG1 LSR CD33
TARBP1 SYPL1 ANXA2P2 DUSP3 IQGAP1 BHLHE40

Gene set: CPC019 PC3 24H-BRD-K38340366-10.0
